LJP005 BT20 3H-AS-601245-0.04
Homo sapiens, Enrichr library LINCS L1000 Chem Pert

Set type: genes differentially expressed after treatment with a drug or compound
Resource: https://clue.io/

Up-regulated or higher (19):
- CX3CR1 (C-X3-C motif chemokine receptor 1)
- PGC (progastricsin)
- IGFBP6 (insulin like growth factor binding protein 6)
- ME1 (malic enzyme 1)
- PLAT (plasminogen activator, tissue type)
- FAR2 (fatty acyl-CoA reductase 2)
- B4GALT5 (beta-1,4-galactosyltransferase 5)
- PLCB1 (phospholipase C beta 1)
- HLA-DQA1 (major histocompatibility complex, class II, DQ alpha 1)
- FGG (fibrinogen gamma chain)
- BAZ1A (bromodomain adjacent to zinc finger domain 1A)
- CADM1 (cell adhesion molecule 1)
- SIK1 (salt inducible kinase 1)
- GLDC (glycine decarboxylase)
- POLG2 (DNA polymerase gamma 2, accessory subunit)
- EREG (epiregulin)
- AGR2 (anterior gradient 2, protein disulphide isomerase family member)
- ATP2B4 (ATPase plasma membrane Ca2+ transporting 4)
- OXTR (oxytocin receptor)

Down-regulated or lower (17):
ECM1, TNC, SLC25A13, CD24, CCNG2, CDK14, COX7B, ROBO1, BCL11A, DACH1, TXNDC9, NPR3, DEPTOR, PXDN, ENPP2, CXCL1, CSRP2
